CHK-2-INHIBITOR
Homo sapiens, Enrichr library LINCS L1000 Chem Pert Consensus Sigs

Set type: genes differentially expressed after treatment with a drug or compound
Resource: https://maayanlab.cloud/sigcom-lincs/#/Download

Up-regulated or higher (244):
AAMDC, ABCG1, ADPRM, ALDH1A2, ALDH5A1, ALG8, ANXA6, AOC1, AP1S1, AP1S2, APEX1, AQP3, ASPH, ASRGL1, ATF4, ATP5F1D, ATP8A1, AUTS2, AZIN1, B3GALNT1, BAALC, BBOX1, BLNK, BMP4, CA2,
CADM1, CADPS2, CAMK2N1, CAMP, CAP2, CASP2, CCNB1IP1, CCNG1, CCT8, CD36, CD52, CD59, CD69, CDA, CDS1, CEACAM8, CLDN10, CLNS1A, CNBP, COA4, COBLL1, COG7, COPS2, COPS7A, CORO1C,
CRABP2, CRYBG1, CSRP2, CTSZ, CXADR, CYP4B1, DAB2, DHRS2, DNTT, DOCK4, EIF3E, EIF3F, EIF3H, EIF5A, EMX2, ENG, ERG, ESR1, ESRP1, EXPH5, FAM107A, FAM110B, FCN1, FEN1, FHOD1,
FKBP11, FLRT3, FOLR1, FOXC1, FTO, G0S2, GAD1, GALNT12, GALNT14, GJA1, GLUL, GNAS, GPM6A, GPM6B, GPX1, GRB14, GRIA2, GSTK1, HAUS4, HERPUD1, HEY1, HIGD2A, HMG20B, HNMT, HOXB6,
HSPA1A, HSPA8, ID3, IFRD2, IFT38, IMPDH2, IPO7, KCNJ15, KHDRBS3, KLF5, KRT14, KRT5, KRT6A, LRRC17, LSP1, LTF, LY6E, LYPD3, MAMLD1, MAN1A1, MAP2K6, MAP7, MCM5, MGAM, MGLL,
MID1IP1, MLF2, MMP8, MPO, MPZL2, MREG, MRPL15, NARS2, NDRG2, NEBL, NEFH, NMD3, NME4, NPM1, NR2F1, NRCAM, NREP, NRGN, NSA2, NUDT3, NUDT9, OXA1L, OXR1, PAK1, PALLD,
PCBP1, PCLAF, PDZK1, PEA15, PHB2, PIP4K2A, PLCB1, PLEKHA5, PLP1, PODXL, PPID, PRDX6, PREPL, PRIM1, PRRG4, PTN, PUS3, QDPR, QPRT, RAB13, RAB25, RAB5C, RBM34, RBMX, RGCC,
RGS3, RGS5, RNASE6, RNF130, RPL14, RRS1, RSL1D1, S100A7, S100A8, S100A9, SCGB1D2, SCGB2A1, SCNN1A, SELL, SERINC5, SERPINA1, SERPINH1, SFN, SFTPD, SH3GL2, SH3YL1, SHQ1, SLC15A2, SLC1A1, SLC2A10,
SLC2A5, SLC37A4, SLC38A2, SLC3A1, SLC6A8, SMAD1, SMC6, SNAP25, SPARCL1, SPATS2L, SPINK2, SPINK5, SPINT2, SPON1, TACSTD2, TAF10, TARP, TBX2, TERF2, THAP12, THY1, TIMM9, TNC, TNNT1, TP53I3,
TPBG, TPD52L1, TPI1, TRIM24, TRIP6, TUBB, TYMS, UNG, USP25, USP46, UVRAG, VIPR1, VSNL1, WASHC4, WNT5A, YBX3, ZIC1, ZMAT3, ZYX

Down-regulated or lower (246):
ABCC10, ACOT9, ACTG2, ADAMDEC1, ADAMTS1, ADO, ADORA2B, AGR2, AHNAK2, AIM2, AKAP12, ALB, ALDH1A1, ALDH1A3, AMIGO2, ANKRD10, ARG2, ASNS, ATP10B, ATP6V0E2, BEX1, BIK, BST2, BTG2, C1S,
C3, CAB39, CASP10, CCL19, CCL20, CCN1, CCN2, CD46, CD55, CDCA4, CDKN2C, CEACAM5, CEACAM7, CEP170, CHI3L1, CHIT1, CHRNA3, CITED2, CLEC3B, COL14A1, COL8A2, COL9A2, COL9A3, COMP, CSF2RB,
CTSK, CYP1A1, CYP1B1, CYP51A1, DCN, DEGS1, DHCR24, DLC1, DLK1, DNAJB2, DNM1L, DPYSL3, DUOX2, DUSP5, E2F2, EFEMP1, EGR3, ELK3, ELOVL2, ELOVL5, EPB41L3, EZR, F2R, FABP1, FABP4,
FAM171A1, FBLN2, FCGBP, FKBP9, FN1, FNBP1, FSTL1, FUT8, GAL, GALC, GATA6, GCH1, GCNT3, GEM, GLS, GPRC5A, GPX2, GRP, GSPT2, GYG2, HBEGF, HDAC1, HMGCS1, HOXC6, HPSE,
IARS2, ID4, IER2, IFI27, IGFBP1, IGFBP3, IKBKE, IL11RA, IL13RA2, IL6, IL6R, INSIG1, ISG20, ISLR, ITGA3, ITGBL1, ITPR3, JAG1, JPT1, KCTD9, KIF13B, KLHL21, LAMC1, LAPTM4B, LDLR,
LGALS4, LIF, LIPG, LSM5, LSS, LTBP2, MAB21L1, MAB21L2, MATN2, MCUB, MEAF6, MFAP5, MGAT2, MGP, MMP1, MMP9, MMRN1, MT1E, MT1G, MT1H, MT1X, MTUS1, MUC13, MX1, MX2,
MXRA5, MXRA7, MYH11, MYO6, MZT2A, NBEA, NCAM1, NDC80, NOTCH2, NPC1, NR3C1, NRN1, NT5E, NUPR1, NXF3, OLFM4, PANK3, PCDH9, PDGFD, PDGFRL, PFDN4, PGRMC2, PHC2, PLA2G2A, PLAAT3,
PLAC8, PLAGL2, POR, POSTN, PRDX4, PRKAR1A, PRKCA, PROCR, PRPH, PTGDS, PTGER4, PTGIS, PTGS2, PTP4A2, PTPRH, PYGB, QSOX1, REG1A, RELB, RGS16, RNF19B, RP2, RRBP1, RTN1, SASH1,
SDC4, SERPINE2, SFRP1, SFRP4, SIK1, SLAMF1, SLC12A2, SLC19A2, SLC24A3, SLC29A1, SLC38A1, SLC39A14, SLC75A1, SMS, SOCS1, SOD3, SOX9, SPAG1, SQLE, STON1, STX1A, SYNM, SYT11, TBCB, TFPI2,
THBD, THBS1, THBS4, TIMM17B, TM4SF1, TMBIM1, TMEM255A, TMX4, TNFSF10, TNXB, TRAPPC3, TSPAN15, TUBB2B, TXLNA, TXNIP, UBB, UCHL1, VNN1, WWC3, ZC3H12A, ZNF217
